CPC010 PC3 24H-BRD-K53423944-10.0
Homo sapiens, Enrichr library LINCS L1000 Chem Pert

Set type: genes differentially expressed after treatment with a drug or compound
Resource: https://clue.io/

Up-regulated or higher (86):
ADAMTS8, ADRA2B, APOE, ARMC6, ATP5MJ, ATXN2L, BMP10, C11orf71, CASP1, CAST, CCDC59, CCND2, CD44, CDK10, CEP104, CNOT1, CNOT8, CYP2R1, CYP51A1, DMWD, DOCK6, DPYSL4, DYSF, EPHX2, ERAL1,
FAM234B, FN1, GM2A, GUCA1A, HEXB, HSPG2, HTR5A, HUS1, IDH3B, IFI44L, IGF2R, IGFALS, IL12A, ITGA10, ITGA2B, ITIH4, KCNJ12, KDM4A, KERA, KLRC3, LMO4, LOC100508797, LOX, LOXL2, LRP3,
MAB21L1, MAP4K1, MELK, NALF2, NEMP1, NEU2, NPAS2, NPFFR1, NPR2, NPR3, NRXN2, PATJ, PDE4DIP, PIP4K2A, PLP1, PLS3, PNP, PPP6R1, PRCP, PRKX, PYY, RAD50, RFX1, SLC14A2, SLC29A1,
SUB1, TAF1A, TAF6, TAPBPL, TAX1BP1, TCF21, UBAP2L, UBE2C, ULK2, XPNPEP2, ZNF148

Down-regulated or lower (106):
BMAL1, BBS9, CD47, NFKB2, BLVRA, AKR1C1, CLXN, CCZ1, HNRNPH2, BAIAP2, GATA1, CEP83, C2, CD33, CRYZ, ZNF451, CRY2, C1orf159, RASSF2, GABRA4, APRT, NUP133, AQP1, LSR, ACTN4,
DRG1, C10orf95, PPIG, EEF1D, FMO2, AP3S2, DICER1, DIAPH1, CHRNG, MINDY1, ATXN7L1, HPRT1, CALM1, CASKIN2, BLOC1S1, CCDC106, CALM3, GAST, NUP93, DAG1, DMAC2, MISP, RFC2, ATRX, SKIC2,
ARPP19, GNA11, EMP1, JMJD6, IFNA21, BMP2K, TPD52L2, APOBR, EIF1B, BLNK, GMDS, CPNE6, INTS3, CCT8L2, RBM6, APOC2, LINC01558, ABCG1, HESX1, ZMYM2, CROCC, ATP5MG, GIT2, CHIC2, CASP3,
GBX2, BICD2, SLC25A5, MIF, FHL1, TP53, BTF3P11, UTP25, ATP6V1D, BID, MYBL2, CCL5, TCERG1, BTBD7, DHX9, CENPM, HNRNPH3, CLN5, TXNL4B, AMZ2, ARF4, APBB2, CSGALNACT2, DOT1L, FAM13A,
AP4E1, AK2, EHMT1, HK2, GGCX, HIKESHI
